Organism: Mus musculus
Source: Enrichr library TF-LOF Expression from GEO
Set type: genes differentially expressed after knockdown, knockout, mutation or overexpression of the named gene
Resource: http://www.ncbi.nlm.nih.gov/geo/

Up-regulated or higher (720):
Pate6, Dda1, Plekha3, Ficd, Kif20b, Prkaa1, Sipa1l3, Nkain2, Tm4sf1, Vps37a, Arid1a, Nudt6, Cd109, Hspg2, Fbxw28, Pdlim5, Arpc5, Gls, Trim44, Nrcam, Cadm2, Rtn3, Aopep, C530047H08Rik, Malat1,
Dctn6, Vopp1, Sh3bgrl, Mapk1, Bcar3, Ino80d, Crybg3, Synj1, Mapre1, Atp1b1, Wdfy3, Hs6st2, Fgf13, Klf9, Dido1, Micall1, Trmt10a, Abhd15, Lats2, Noct, Cpne4, Tns1, Ier5, Glis2, Fbxl17,
Pwwp3b, Otud6b, Zdhhc21, Ppp1r10, Elapor2, Riok3, Wnk1, Ube2i, Stim2, Tln1, Adam19, Tmem131, Rock2, Golga3, Fbxw11, Pggt1b, Dmd, 6330403L08Rik, Dnajc3, Ube3c, Cpeb2, Srf, Asb1, Tmem33, Tmem200a,
Gdi1, Ezh1, Chuk, Wwp1, Ccdc28b, Gm2458, Prl8a9, Zfp281, Kank2, Trip11, Mertk, Azin1, Stox2, Hspa4l, Utp6, Tmem65, Purb, Tmppe, Mptx1, Hsbp1, Errfi1, Gopc, Crim1, Lancl3, Nrp1,
A930005G22Rik, Mtor, Hsd17b7, Fn1, Prkg1, Eloa, Dot1l, Cfl2, Katnbl1, Fip1l1, Agfg1, Cpe, Cers6, Edil3, Nisch, Nid1, Fam13b, Mapkbp1, Reep3, D5Ertd579e, Plagl2, Cpeb4, Utp18, Camsap2, C1galt1c1,
Tmf1, 4921524J17Rik, 1700030K09Rik, Zfp827, Epha2, Usp32, Ern1, Sgms1, Col12a1, Lrch1, Hic2, Med13, Srprb, Rnf38, Vps36, Rapgef2, Tbc1d10a, Mprip, Adgrf5, Elk3, Cnih4, Atp6v0a1, Tor1aip2, Akap13, Plagl1,
Gpd2, Kctd8, Pcdh19, Map2k5, Flnb, 6330571C24Rik, Srp14, Pura, Sik3, Brwd1, Znrf2, Rnf4, Snurf, Zfhx3, Bicd1, Cramp1, Wasl, Virma, Samd4, Igf2bp1, Klhl4, Unc79, Sema3a, Rnf111, Fzd5, Itga8,
Lrrk2, Wdr37, 5730480H06Rik, Taok1, Ubn2, Prg4, Esm1, Fam168a, Prune2, Peak1, Rmdn2, Ecm1, Prex2, Igf1r, Ndufs4, Lrrfip1, Myo10, Lima1, H2ac19, Insig2, Dync1i2, Srrm1, Diaph2, 1700013H16Rik, Dlgap4,
Prr14l, AW555464, Cnbd2, Hipk3, Fosl2, LOC100504854, Zc3h13, Irag1, Styx, Vma21, Parm1, Sike1, Xpr1, Relch, Klhdc8a, Gapvd1, Ptprg, C78339, Csf1, Sec63, STXBP3A, Slc2a13, Adamtsl1, Ldb3, Rusc2,
Trim24, Nr4a1, Cmip, Dmtf1, Rcor1, Serinc1, Helz, Med25, Capn15, Abl2, Mrpl53, Rnf44, Ets1, Creb3l2, Rab3gap2, Camk2g, Ptpre, 4833439L19Rik, Gramd4, Pdk4, Cflar, Megf8, Kcnab1, Nsun5, Eif4g3,
Ppp2r5c, Pja2, Ankrd28, Tom1l2, Iqsec1, Serinc3, Eif5b, Cypt3, Larp1, Garem1, Tm9sf3, Ddhd2, Nufip2, Lactb, Klhl2, Nipal4, Utrn, Arln, Ppp1r12b, Ltn1, Rtn4, Tmem47, Tead1, Lcor, Chd9,
9630025H16Rik, Ntn4, Hectd2, Scyl3, Sptan1, Emx1, Slit2, Marchf5, Sdc2, Lrrc8c, Dusp10, Sec24a, Rab18, Rwdd4a, Npnt, E130114A11Rik, Cnot4, Cdc73, Tirap, Sh3glb1, Kcnk13, Dlx2, Nr4a2, Fbxw7, Lpp,
2610034E01Rik, Zfp451, Tshz2, Zzef1, Spock3, Tmem245, Myh10, Fam120a, Sprtn, AA409368, Erp44, Klf6, Dst, Mex3c, Htr1b, C78997, Cdh13, Sos2, Slc10a7, Sema3e, Gabarapl2, Degs1, Csnk1d, Thsd1, F2r,
Esyt2, Ssh1, Trappc2, Rbm18, Slc39a6, Zswim6, Dtna, Thoc1, Fndc3b, Atf7, Ttc28, Ccdc71l, Gfm1, AA517023, Sc5d, Adcy6, Pak2, Arhgap21, Notch2, Ahcyl1, Rc3h2, Enah, Ereg, Bmpr2, Cpq,
Lmbrd1, Ninl, Naa25, Dnlz, Prrc2c, Rsbn1, H13, Atxn3, Yap1, Zfand2a, Fst, Brd1, Atp2c1, Zc3h12a, Wbp4, 2510039O18Rik, Gtse1, E2f3, Sft2d1, Cep170, Mlxip, Dip2c, Fzd7, Hspa1b, Col4a5,
Cd44, Pls3, Rnf5, Borcs7, Anxa1, Nus1, Wrnip1, BC017647, Enc1, Riok2, Atxn2, Dennd5a, Shroom4, Cux1, Zfand5, Crk, Elavl2, Rb1, Tmtc3, Slc35f1, Tm6sf1, Cttn, Ddi2, Cgnl1, 9330118A15Rik,
1700120B22Rik, Ptges3l, Thap4, Col4a1, Slc30a9, Stc1, Blzf1, Cntd1, Pabpc5, Sun1, Csnk1e, Lamb1, Olfm3, Syvn1, Fryl, Dab2ip, D830013E24Rik, Kctd12b, Memo1, Atf7ip, Nckap1, A230065C20Rik, Wwtr1, Pde12, Mir22hg,
Stx12, Egr3, Kdm6b, Ptprk, Dock7, Slc25a37, Ier3, Nolc1, Rcbtb2, Sptbn1, Cavin2, Ago3, Cenpc1, Sbno2, Zfp335, Sec16a, Marcksl1, Zc3h12c, Arhgef17, Palld, Fbxo45, Urb2, Rrm2b, Scoc, Prdm2,
Mtpn, Srrm2, Cbl, Cmtm6, Trim41, Lgr6, Ubr3, Slc35a4, Tulp4, Cald1, Aebp2, Rab14, 4833417J20Rik, Ppm1b, Son, Bdnf, Dab2, Rnf6, Zfand3, Trp53bp2, Mef2d, Tnfsf11, Ccdc127, Emc1, Mgp,
Ate1, Adam9, Msrb3, Wwc2, Hycc2, Sestd1, Fhip2b, Abl1, Pttg1ip, BC046331, Pik3c2a, Actn4, Socs7, Ss18, Mob1b, Mef2a, Slco3a1, Prkx, Prrc2b, Col4a2, 4930448D08Rik, R3hdm1, Ppp1r2, Slk, Phlpp1,
Zfpm2, Trappc6b, Higd1a, Frmd3, Chrnb1, Piezo1, Tmsb4x, Sorbs2, Ash1l, Selenoi, Ylpm1, Zdhhc20, Nat8f2, Mideas, Ltbp1, Atp2a2, Arhgap12, Tsc22d2, Numb, Mbnl1, Peli1, Septin7, Inafm2, Nhlrc2, Cnot12,
Larp4b, Rbx1, Ctps1, Fxr1, Tns3, Alcam, Rnf214, Gm9983, Clint1, Styk1, Rab11a, Ythdf3, Mast4, Dcaf1, Ddr1, BC030336, Peli2, Gnaq, Rbms1, Txndc9, Pla2r1, Ncoa4, Adpgk, 3110035C09Rik, Sertad2,
Ptpn12, Msx2, Gm46901, AI448984, Nacc2, Araf, Tmcc1, Ssr4, Fgf7, Pip5k1a, Dcbld2, Dynll1, Bgn, Tnc, Cemip2, Snrpd3, Ugcg, Macf1, Stt3a, Fbxo11, Klc1, Hipk2, Ankrd50, Pcdh20, Bcar1,
Rock1, Cspp1, Ttc39b, Atp1b3, Lepr, Fbrs, Tjp1, Strn3, Rora, Ttc13, Actg1, Nsd3, Phf14, Inpp1, Cpeb3, Elavl1, Cahm, Hspa1a, Vcl, Rap2c, Pcdh7, GM20309, Otud4, Dock5, Baiap2l1,
Ints2, Il1rap, Phlda1, Jam2, Slmap, Parp8, Unkl, Zcchc2, Slc4a7, Tslp, Thsd7a, Qsox1, Hbegf, Tcaf1, Sec23ip, Dbpht2, Txnl1, Chmp4b, Dlg1, Inhba, Ms4a6b, Zfp462, Ghr, Vapa, Kif5b,
Hivep1, Atp13a3, Tinagl1, Slc25a4, Gnptab, Ctnna1, Gm3960, C79468, Ktn1, LOC100046149, Asap1, Micu3, Secisbp2l, Gcn1, Cyrib, Tnk2, Srgap2, Sec24b, Mbnl2, Plxna1, Lrp12, Fhip2a, Cebpd, Fgf2, Nktr,
Zbtb20, Simc1, Fam219a, Slc35d1, Spop, Fosl1, Cacna2d1, Dynlt3, Wsb1, Eml5, Steap2, Pals1, AU016916, Iffo2, Ube4a, D030029J20Rik, Pias2, Yy1, Arhgap23, Ggps1, Pitpna, Tmed5, Fat1, Emc7, Irf2bp2,
Nectin4, Mtap, Vps13a, Galnt7, AI197427, Rassf1, Elf1, Ergic2, Atf6, Dcun1d4, Epn2, Frs2, Tenm1, Pdcd6ip, Raph1, Cdc50a, Rassf3, Get4, Erlin2, Spry4, Aldh1a1, Lama5, Pgrmc2, Pom121, Adk,
Bcor, Col19a1, Pdgfc, Bicd2, Sgms2, Lin7c, Gucy1a2, Tnfrsf12a, Atg7, Mmut, Phtf2, Nt5dc3, Cryab, Slc33a1, AU015849, Edem3, Wdr26, Ap1ar, Apc

Down-regulated or lower (1408):
Tubgcp4, Bag1, Orc3, Gtf2h4, Cby1, 4921508D12Rik, Pdia4, Babam1, Sf3a1, Trip6, Tpmt, 4933416A02Rik, Nagpa, Rasl2-9, Kdm7a, Rnf139, Neurl1a, Xylb, Edem1, Trdv2-2, Dok7, Cnfn, Yme1l1, Sox6os, Map3k10,
Rnaset2b, Ap3s2, Calhm6, Usp37, 5230400M03Rik, Ptges2, C87499, Egln2, Aars1, Yipf6, Slc35a2, Prdx3, Cdc42ep5, Cldn9, 1700029F12Rik, Commd5, Aspscr1, Mrps27, Hdac10, Cby2, Egfbp2, Clasp1, Amdhd2, Ctdnep1, Trnau1ap,
Erp44, Metrn, 9430091E24Rik, Prkcsh, Dnajc30, Kcnd3, Fmc1, Lrrc17, Tmem234, Fgf21, Ciart, Oxct1, 2510009E07Rik, Ltap1, Uqcr10, Tyw1, CYHR1, Rps24, Nudt17, Trex2, Tespa1, Yju2, Agbl5, Mras, Gprin1,
Slc37a3, Gm5113, Naaladl1, Scrt2, Zfp14, Nkx6-3, Akr7a5, Ribc2, Arfgap2, Cabyr, 1700084K02Rik, Ptcd1, Rilpl2, Tmem192, Chchd5, Thap7, Ubxn6, Ndufa12, Cyp2d22, Fars2, Hdac3, Acot2, Pip4p1, Igdcc4, Bap1,
3300002I10Rik, Csmd2, Lpar2, Dedd, 1700061E18Rik, Rpl13, Bhlha9, Zfp260, Pex1, Hspbp1, Ssxb1, Traf2, Cops4, Scrn2, Dmtf1, Map1lc3a, Ddt, Amz2, Atl3, Gnai2, Nudt5, Sars2, Ggct, Wmp, Aldh1l2, Fech,
Kif5a, Smarcd3, Dmac1, 1810030O07Rik, Actr1a, Habp4, Sema3g, Echdc2, Gm8437, Cc2d1a, Gm19719, Plxnc1, Pelo, Gm4876, Oscp1, 9130403I23Rik, Nacc1, Polr2i, Casp9, Mir425, Hsdl1, Kcnip4, Dus2, Trib3, Ppp2r3d,
Dnajc4, Ten1, Chchd7, Arfgap1, C77581, Dnajc15, Gphr, 8030447M02Rik, Cox8b, Trim45, Akap9, Cdk2ap1, Mrpl46, Dnah7a, Ap1m1, Nrbp1, 4930488L21Rik, Slc25a1, Btnl9, Tmem160, Mapda, Chpt1, GM20184, Kpna6, Shd,
Il4i1b, Gabpb2, Gm6682, Nudt21, Arl6, Mkrn2, Tcp1, Thap4, Spg21, Kcnn1, Nit2, Nol3, Cpn2, Ino80b, Ift52, Smo, Rab3d, Parn, Tbc1d7, Artn, Mvd, Socs1, Il2rg, Ralbp1, Tmem98,
Mrm2, Dhcr24, Coq8b, P4htm, Rasl12, Armc10, Ubox5, Mrpl54, Tmem219, Apool, Lmna, Col20a1, Nthl1, Cib2, Armcx2, Rbm5, Fads1, Nudt8, Nabp2, Urod, Eri3, Gga2, Bcl7c, Pcyt2, 4930474A20Rik,
Wdr41, Wdr75, Apba1, 4933439C10Rik, Ntpcr, Kyat3, Fbxl6, Dhrs13, Phpt1, Krtap4-16, Agtrap, 4933406P04Rik, Ifi30, Calm1, Apoc4, Hadhb, Zfp524, 2810427A07Rik, 1700025H01Rik, Brd3os, Ebp, Ubtf, 3110009E18Rik, Tspyl4, Ap5s1,
Exosc10, Cdk16, Poldip2, Galk1, Alkbh7, Izumo1, Cyp7b1, Adck2, Pdp2, 4930477O15Rik, Lsp1, Cyp11a1, Pagr1a, Ddrgk1, Trim27, Sympk, Pmf1, Ppp1r2-ps9, Fam162a, Fxn, Krt34, 1700063H04Rik, Ccni, Slc6a7, Ilkap,
Adap1, Cebpg, Pycr3, Ghitm, Taf10, Pgpep1, Sec22a, Smap2, Plpp6, Nos1, Slc22a4, Gpr146, Plag1, Grk3, D630036G22Rik, 9430013L17Rik, Dennd10, a, Abhd12, Gpatch2l, 9030601B04Rik, Rbx1, Upb1, Zfp93, Cfap57,
2510003B16Rik, Pnma2, Neil1, Capn1, Pigo, Nelfb, Grm1, Dus3l, Gtf2ird2, Mtmr11, Rps8, Ttc7, Lmo1, Uqcc2, Cyba, Fn3k, Tmem100, B9d1, Serpina1b, Lss, Ptdss2, Pccb, Fbxl8, Slc22a26, Pogk,
Limd2, Mrps18a, Ing4, Api5, Irx4, Cul9, Timcc, Osgep, A330009N23Rik, Dtx2, Camk1, Pgghg, Rfx8, Myh7b, Chrac1, Dusp11, Gm6658, Kcnip2, Prr29, Nsmce1, Tor2a, 1500004F05Rik, 1110032F04Rik, Tmem200c, Bak1,
Ppib, Nelfe, Gli1, A930004D18Rik, Ca6, Tex22, Bloc1s5, Fkbp8, Tmem151b, Morn1, Elp3, Zfp35, Pmvk, Ppox, 4930526I15Rik, Otub2, Slx1b, Prcp, Repin1, Hax1, Rpl13a, Slc6a9, Commd1, Snrnp25, Trim28,
1700019L13Rik, Timm8a2, Samd1, Cntfr, Fbxl15, Isoc1, Copz1, Retreg2, Etl4, Pirb, Rps16-ps2, Pex39, Ankzf1, Cars2, Svbp, Sema4d, Acads, Cadm3, 4933437G19Rik, Shc2, Gkn2, Ppp2r5c, Aldh9a1, Rwdd2b, Axin1,
Acat1, Klhdc3, Crygd, Fiz1, Opa3, Clybl, Mtdh, Tctn3, Tnrc18, Ctnnbl1, 2610524H06Rik, Pdc, Obsl1, Syn2, Ndufv2, Dbnl, Tpd52l2, Dcakd, Cracr2b, Tada3, Ptdss1, Arhgef2, Prdx4, Plrg1, Galnt3,
Tradd, Anapc5, Mccc2, Dap3, Hps6, Ttll10, Psmd13, Ntan1, Nme8, Homer2, Mrps24, Cdsn, Tmem268, Mettl22, Atp5f1e, Usp3, Slc7a3, Baat, Mapk8ip1, Ermard, Cela3b, Dscaml1, Flywch1, Gcdh, Ppp2r5d,
Armc6, Nphp1, Morn5, Ndufb9, Hs1bp3, Wdr54, Ftsj1, Vps35l, Ndufb4c, Zfp879, Pex5l, Ppdpf, 2210016L21Rik, Mcu, Mpnd, Tsen2, Eif4ebp1, Rsrc2, LOC100045148, Edf1, 4833419A21Rik, Wdr33, Wars2, Setd1a, Spesp1,
Rab29, Gm2518, Bckdk, 4933426B08Rik, Cdkal1, Lamtor1, Xab2, St6galnac5, Asnsd1, Zdhhc6, Rps6, Sf3a2, H2az1, Ppp2r5b, Fbxw2, A930008B05Rik, Ubr7, Krtcap2, 2610011E03Rik, Rps6ka4, Pvr, Swsap1, Nme5, Nfix, Ncbp1,
Or2c1, Rab12, Hacl2, Rabl6, Cidea, Wdsub1, Plcl2, Gla, Sp100, Lrrc36, Tbc1d25, Mfrp, Pdk3, Mvb12a, Mdp1, Shmt2, Ube3c, Satl1, Nt5m, Gstm5, Inpp5b, Clec2h, Hoxd9, Mad2l2, Tars2,
Atp5f1a, Polr1c, Pomt1, 6330405D24Rik, Resp18, Krt31, Klkb1, Irx5, Lrch4, Dazap2, Marchf2, Slc38a10, Lhpp, Igkv6-15, Phox2b, Coq6, Prxl2c, Eci3, Napb, 1700105P06Rik, Alg5, Sys1, Maf1, Cryl1, Tspan4,
Trav3-3, Pias4, Tspo, Ahnak, Mipep, Vat1, Bacc1, Slc46a1, Rad51d, Mfsd11, Hal, Dipk1b, Cyb561d1, Mtg2, Gpc1, Selenom, Rxrb, Tmem39b, Rcan3, Telo2, Tmem120a, Ifna6, Mrpl4, Prrt4, Tmem208,
Twf2, Nlrp4g, Ankrd54, Ankef1, LOC544903, Uap1l1, Slc25a39, Mrpl24, Dlg2, Pard6a, Slc12a9, Shf, Rpap2, Fut8, Tfap2d, Snx1, Pigyl, Ece1, Kptn, Wwp2, Zfp64, Rnf31, P2ry1, Sall4, Strn4,
Rpn1, Dnal4, Coq3, Tmem109, Foxj1, Mxd4, Rnaseh2c, Acy1, Lztr1, Serpina3a, Tbcd, Haao, Aco1, SIP1, Ptar1, Ift22, Rnf115, Sgta, Gper1, 1700022A21Rik, Ddx28, Zfp768, Adam6a, Dis3l2, Trpm3,
Rfc1, Eif3e, Lamtor5, Abhd5, Ca4, Nme7, Unc119, Wwox, Washc5, Cd99, B4galt2, 9130401M01Rik, Kat5, Cdk4, Vars1, Zgpat, Nubpl, Vps8, Rhog, Plgrkt, Lce1d, Slc6a18, Acacb, Cyp2d26, Maz,
4930565N06Rik, Zglp1, Gamt, Cd320, Acbd4, Scand1, Chac1, G730046D07Rik, Fkbp1b, Rusc1, Thoc3, Eif3i, Ess2, Mcrs1, Mtss2, Ankrd24, Lrp3, Ccdc198, Coro1a, Zbp1, Zfp354c, A930005H10Rik, Tmub1, Prmt2ip, Zfpl1,
Tor3a, Trappc9, Tm7sf3, Saysd1, Tsc22d3, Irf3, Dhx34, Rhbdl2, H2-M3, Slc35b2, Camk2n2, Washc3, Marf1, 4930407I10Rik, Mlycd, Det1, Abcb6, Zfp426, Chchd1, Pigx, 2510022D24Rik, Slc52a2, Afg3l1, Efr3a, Tsga10,
Cyp2j6, Hscb, Pigu, Lrp2, Grsf1, Dpagt1, Eefsec, Ndufv1, Kat7, Ablim2, Arl8b, Fdft1, Osgepl1, Carm1, Srcin1, Slc35f4, Pnma8b, Tmem140, Zfp746, Aldh16a1, Tnnt1, Ano10, Mettl2, D930023I05Rik, Tab1,
Agpat3, U2af1l4, Bola1, 1500002F19Rik, Nkx2-5, 4930519G04Rik, Rex1bd, Evc, Naxe, Plcd4, Gins4, Pex10, Acsm3, Rsad1, Zfp358, Psmb4, Ring1, Thtpa, Eif2b4, Adck5, Mirg, Anapc11, Herpud1, Ints5, Rgl3,
Vps35, Gdi2, BC021785, Kalrn, Mcc, Tmco1, Ankrd44, Slc38a7, Rsph3b, 4930578I07Rik, Usf2, Slc38a9, Snf8, Pbx2, Pih1d2, Stxbp4, Gas7, Ptcd2, BC089491, AU015581, Pomk, 1700011B04Rik, Srd5a3, G0s2, Phf7,
Pih1d1, Akt3, Reep5, Vps53, Zfyve19, Rarg, 4930456G14Rik, Ndrg1, Drg1, Polr1h, Fadd, Mettl1, Rnh1, Eef1akmt1, Gle1, Ccdc92b, Eif2b5, Mrpl23, Mrps26, Scly, Cop1, Sergef, Timm50, Plcd1, Rcsd1, Adck1,
Nt5c, Zbtb7c, Dph1, Renbp, Lmtk3, Ighm, Rtn4rl1, Tfb1m, Cox20, Ptms, Ccny, Anapc1, Hsdl2, Lck, Eif4b, Als2, Abhd16a, Igfbp6, Lrrc26, Ttc39a, Slc7a11, Ogg1, Phf23, Ncan, 4930485G23Rik,
Cd93, Tmc6, Dtnbp1, Fcsk, Fads2, Psmb6, Arhgap25, Ambra1, Chia1, Atf5, Elp2, Mydgf, Top1mt, Arfip2, Dera, 5430402O13Rik, Mapk8ip2, Kif17, Prdm5, D10Ertd43e, Psd4, 4930453O03Rik, Ift56, Zfp119b, Nop53,
Fkbp4, Ptov1, Cimap1b, 5730507A11Rik, Akt2, Surf4, Brf2, Armc9, Tmem143, Zfp553, Gclm, Mpc1, BC016423, Ccdc91, Slc30a2, Ccdc22, St7l, Apom, Ints4, Blvra, Sin3b, 4931431B13Rik, Sorbs3, Gpd1l, Maco1,
Rnaset2a, Prdx5, A930018O16Rik, Trim61, 6430500D05Rik, Cep112, Mlec, Pkn1, Zcchc14, Tmem14c, Gcat, Thap11, Klhl18, Zfp28, Micu1, Smpd5, Lias, Gm2137, Cbr4, Ascl3, Dcc, Slc6a8, Riok1, Tlcd1, Evl,
Ndufs2, Pck2, Nudt9, Ascc1, Sntg2, Ttc9c, D9Wsu74e, Ubac2, Ndufs7, Ddx50, Gorasp1, Lcmt2, 4933430I17Rik, Pwwp4b, Morn3, Slc1a5, Prxl2b, Mrpl17, Fundc2, Smg9, Cit, Ccdc107, Rcbtb2, Wnt6, Gnpat,
Zfp418, Trmt2a, Rita1, Tmem167, Ppp1r21, Marcks, Mmab, Slc12a1, Rbm42, Angptl6, Dele1, Tmem181c-ps, Cltc, Klk1b5, Immt, Dusp19, Tbxa2r, Smyd1, Pdxdc1, Rspry1, Lrfn4, Nectin3, Steap3, Zdhhc3, Eme2,
Tfr2, Fbxo27, Nsun4, 2210409D07Rik, Asrgl1, Arcn1, Pdxk, Prrg2, Prmt9, Leprotl1, Apoa1, Mrps15, Pycr1, Eef2k, Spata24, Cdc14a, Abi2, Lrrc56, Irf1, Cers4, Evi2b, 1110065P20Rik, Churc1, Il13ra1, Cfap126,
Pla2g1b, Reep1, Letmd1, Tra2b, BB557941, Erbb3, Dach2, Zfp110, Lsm10, Tmem134, Psmb10, Gpt2, Ovca2, Bcs1l, Smyd2, Dgcr6, Fbh1, Chrnb4, Tfpt, 5830406C21Rik, Armcx3, Spaca3, LOC100503722, Cbx3, Fam229b,
Eral1, Ubfd1, Slc25a51, Zfp764, Txnl4b, Ccdc106, Derl1, Abi3, Clpb, Fbxo31, Zfp974, Rab39b, Frat1, Cdk20, LOC100505293, Mrpl2, AW125646, Tmem132e, Ppm1m, Tmem254, Cyp21a1, Fahd2a, Suds3, Ntrk3, R3hdm4,
Tm2d2, Armc2, Zmat5, Septin5, Sars1, Tpgs1, Rpl22l1, Smarcd2, Gm1549, Ndufs8, Mrpl28, Arhgef15, Rgs10, Mblac1, Unc45a, Gramd2b, Kcnip3, Gm4850, Kdm2a, Casr, Pomt2, Pde6g, Cnppd1, Arfgap3, Kcnma1,
5930427J20Rik, Dym, Ccar2, Thoc5, Ints13, Zfp647, Gmppa, Flad1, Hgsnat, Mtss1, Adipor2, Nrip2, Zfp184, Rpl36, Afp, Coa4, 9430063H18Rik, Cmss1, Psmg1, Chrna9, Osbpl10, Tchhl1, Zfp13, Dhrs7b, Ppp6r2,
Acin1, Fam50a, Galnt10, Acbd6, Lars1, Mta3, Cox6a2, Pola2, Ep400, Guk1, Gfra2, Wtap, Mindy1, Hdgf, Lyplal1, Atg5, Psmg4, Zfp954, Cgrrf1, Atp5mc1, Stxbp2, Sri, Vac14, Anapc7, Cxxc1,
Atf4, Stub1, Cdkn1b, Mtmr9, Npepl1, Rpsa, Mypop, Bivm, Ndufb5, Atoh1, Slc35h1, Nat8l, Arrdc1, Crls1, Tbcb, Pex12, Eva1b, Dscam, Kdg4, Mrpl11, Itgb7, Gucd1, Gps2, Spred2, Slc1a4,
Mkrn1, Serac1, Fancf, 9430038I01Rik, Map2k5, Spats1, Galt, Mybphl, Copb1, Tmem214, Pex11g, Ssbp4, Rnf168, Them4, Hspb8, Coa8, Cuta, 1700086P04Rik, Faf1, Serpinb9, Gpx4, Pot1b, Hsd17b8, Ier3ip1, Tom1,
Hectd3, Supt3, Adad1, Arpin, Qng1, Hibch, D11Ertd326e, Irak1, Nudt1, Nt5c3b, Arl15, Fbxo4, Cab39l, Vldlr, Trim35, 1810053B23Rik, Tal2, Ap2a2, Col23a1, Spata16, Chrnb2, Snx21, Crat, Kdm2b, Rslcan18,
Rasa3, Gm11266, Gnl1, Def8, Coro1b, Rpp25l, Nicol1, Cd82, 1500002C15Rik, Krt72, Oxa1l, Mboat7, Omg, Sf3b2, Sumo3, Mpc2, Efna1, Aars2, Fthl17a, Slain1, Shkbp1, Mad1l1, Guca1a, Ndufb2, Timm17b,
Keap1, Ebpl, Slc35f6, Acaa2, H2-D4, Apip, Cstdc1, Cfap410, Slc27a4, Mtr, Cimip4, Endod1, Tbc1d17, Nfkbie, Hint3, Gnb1l, Gtf3a, Irx6, Pex19, Eml3, 4930578G10Rik, Rlim, Exosc4, Smc6, Gm2087,
Cyb561d2, Stx5a, Ufsp2, Zfp623, Gm614, Trub2, Elmo1, Man2c1, 4930453N24Rik, Brdt, Diablo, Bicdl1, Cryz, Med11, Zp1, Mlip, Use1, Sir2l1, Get4, Tomm40l, Amhr2, Tigd2, Sfxn1, Vill, Zfp369,
Psmd9, Shisa7, Txnrd2, Atp6v0b, Insig1, Eif1b, Hddc2, Cdr2l, Gpr151, Uxt, Xpot, Thop1, 4930552P12Rik, 9530059O14Rik, Man1a2, Yars1, A430105J06Rik, Spsb2, Ppargc1b, Mroh1, Smarcb1, Tescl, Rp9, Amer1, C030013C21Rik,
Tbl1xr1, Foxi1, Nit1, Vps72, Phospho2, Nudt16l1, Idh3g, Aldh18a1, Agpat2, 4930544L04Rik, 2810408A11Rik, Ephb2, Klhl25, Lonp1, Caly, 1700021P04Rik, Cdo1, Bzw2, Invs, Katnal2, Yipf1, Dkkl1, Dus4l, Ncaph2, Ostc,
Mtch2, Zfand2b, 4933433G08Rik, Retsat, Rab3il1, Trmt10b, Fhl4, Mlh1, Ssc4d, Mfng, Mcrip1, Nt5dc2, Nme6, Emc3, Znhit1, Tmem121, Tbx3, Mrps16, Spmip5, Sord, Paox, Rit1, Endog, Kxd1, D3Ertd751e,
Prkcz, Rhbdd3, Nsmf, Panx1, Commd9, C920009B18Rik, Fam76a, Mettl3, Ddit3, Gadl1, Sltm, Zfp68, Mrpl58, AI429214, Derl2, Dnai2, Cstpp1, Ly6g6c, Slitrk3, Pigc, Gm17494, Fam120b, Sfxn4, Polr3c, Echs1,
Cdk5rap3, Mrpl48, C4bp-ps1, Tbc1d22b, Nudt19, Cnpy3, Ctxn2, Pars2, Iqce, Capg, 9130001E16Rik, 5830490A12Rik, Phf20, BC002230, Cuedc2, 2410049M19Rik, Mbd3, Trim37, Actr1b, Fbxo10, Mzt2, AW046200, Washc1, AU022252, Yif1b,
Rpap1, Mvk, Ears2, Eif3c, Tbrg1, Mars1, 4930474N05Rik, St7, Oas1f, Lgals3, Zbtb45, Acsl5, Chchd6, Itgb1bp1, Glul, Samm50, Arrb2, Apobec3, Mrps35, Eprs1, Ift88, Gnaz, Scyl1, Slc3a2, Dis3l,
Ptpa, Vps4a, Hbp1, Coq4, Rbm10, Stat6

Gene set: wt1 00000000 mouse embryonic fibroblast mef lof mouse gpl1261 gse15325
Study: GSE15325
